Gene set: AKT2
Species: Homo sapiens
Database: Harmonizome dataset CM4AI KOLF21J CRISPRi Gene Perturbation Atlas
Description: v-akt murine thymoma viral oncogene homolog 2. This gene is a putative oncogene encoding a protein belonging to a subfamily of serine/threonine kinases containing SH2-like (Src homology 2-like) domains. The gene was shown to be amplified and overexpressed in 2 of 8 ovarian carcinoma cell lines and 2 of 15 primary ovarian tumors. Overexpression contributes to the malignant phenotype of a subset of human ductal pancreatic cancers. The encoded protein is a general protein kinase capable of phophorylating several known proteins. [provided by RefSeq, Jul 2008] (NCBI Entrez Gene Database, 208)
Set type: gene perturbation
Association: gene-gene perturbation associations by differential expression of gene A following perturbation of gene B
Measurement: gene expression by RNA-seq

Increased expression (249):
KLLN, ZAN, ANKRD62, TAF9B, TTLL9, TMEM171, LOC124900192, TRIM63, APOL6, TRPV6, LRRC55, GP1BB, ZNF81, GTSF1, PRRX1, IL5, RAET1G, MORN5, ZAR1, SLC10A6, KCNK9, TM4SF19, SERPINB3, PDILT, ADAM28,
UBE2QL1, TCHH, HCRTR1, PRODH2, ATG10, ASB10, SLC35G5, XCL1, PGBDF, DDN, MEOX1, GRXCR2, PERM1, TLX3, TLX2, MAP3K9, ACY3, NRAP, PRR29, RTP4, GPAT2, GAD2, PNLDC1, FGF4, CPLX1,
TAS2R13, S100A1, PBOV1, GIMAP4, TNIP3, OR51D1, SP7, TNFRSF9, PPIAL4G, CRX, DPPA3, PRSS21, CD1D, SPATA31H1, GBP6, MGAT4D, SPI1, ELOVL3, PDF, PLCZ1, TBC1D3L, FCMR, SPATA22, CES4A, TAFA3,
DUSP29, LY6S, NOTCH2NLC, CIMIP3, H2BK1, OOSP4A, H4C14, H3-7, H2BW1, CATSPERZ, OR51M1, C15orf62, FMR1NB, SLC22A11, MS4A6E, ENPP7, AGTR1, AP5S1, OR52H1, SLC26A3, NPPB, IGFL2, IZUMO4, LIPK, DMP1,
OOSP1, VCX3A, RGS21, CCR4, EXOC3L1, KCNT1, GOLGA7B, CLEC3A, TRIM67, KLRK1, WFDC13, MAB21L3, EDN1, FAM135B, ZNF596, ZNF844, URAD, ASTL, ZSCAN4, PALMD, TP53AIP1, FBXO38, PLA2G4D, FCN1, IL9R,
ZMYND15, SCGB1A1, TCF21, RUFY4, FBXO47, LCNL1, P2RX3, MAB21L2, ODF4, PAGE4, CPA2, SLC6A13, CD53, PCDHGA7, CCDC184, OLFML1, KLHL41, S100Z, MUC13, DSC1, RGCC, UBQLNL, EBLN1, CLDN34, SI,
C9orf50, DMRT3, DCAF5, C10orf90, NR5A1, SLC38A8, EEF1A1, PXDN, STOML3, PAPSS1, AOC1, LRRN4, APOA5, CNGB1, ZPBP, PRG2, PITX2, RIIAD1, HTR1B, SCNN1D, RIPPLY2, TBC1D28, TAPBPL, NUTM2F, PAGE2B,
POTEJ, VTCN1, FGF16, CHAT, TUBAL3, CLEC9A, TMEM45B, CIB4, LRRC31, SCNN1B, CENPM, ATP8B3, OR1F1, SLC4A3, SHOX, CLCN7, CYRIA, MAP3K8, SEMA3G, KCNA7, OR56A1, IL1R1, UNC93A, BAG4, ATP5F1A,
ZNF528, KIF1C, VSNL1, MYO5B, BTF3, PC, EGR2, GOLGA8H, PHF7, TNFRSF25, TCEA3, BRAT1, AMPH, PLEKHM2, CHRNB1, NAP1L3, RGS20, PPM1H, ZDHHC11, CDC73, RC3H1, HPS1, MED4, CDKL3, CBX5,
EVA1C, MATK, ZNF281, SPOPL, GFM1, NUDT15, DENND2D, RPSA2, ZNF319, ELF1, MGAT4C, MGAM, RPS2, ANKAR, NCAM1, ZFYVE19, IKBKG, SLMAP, CPNE3, H1-0, STAP2, IFT54, RSPH14, METTL14

Decreased expression (110):
ADAM32, KCNH4, AIFM3, DHRS2, HFE, OR56B1, SLC25A41, RNF222, RAB8B, PTGDR, IER5L, SERPIND1, AKT2, ERICH6, SNTN, MAPK8IP2, RNASE1, BIRC3, GPR20, EBI3, CCR10, NLRP12, LPO, POPDC2, CLNK,
CBY3, EDN3, FAM177A1, PNPLA5, ANO3, RIBC1, NOTCH1, NPSR1, C20orf202, ADAM17, ETV3L, CRYBG1, CFAP276, TSPAN16, IRF4, SLC7A9, P2RY8, AQP7, PIH1D2, UPK3B, ZNF774, HYAL1, SIRT2, LDHAL6A, CD79B,
HRC, SULT2B1, PRKAB1, AGA, HDAC8, TTC39A, L2HGDH, CSRNP2, GIPR, C17orf114, BRPF1, RNLS, NELL2, CDYL, MAP3K7, FOXO4, FGF12, LMTK2, GNMT, IGSF5, XPA, SORD, NRXN3, RFT1, B3GAT2,
SYT11, RBPMS, GATAD2B, C11orf58, SORCS3, YBEY, FCHO1, PROKR1, FAM209B, LHX8, FAM229A, CCDC142, GLG1, FOXI3, ZNF880, MRPL38, ATF5, WDFY1, MEN1, MKRN2OS, SCAPER, NDST1, CLDN7, ULK2, NPC2,
DDX18, RTKN2, SPOCD1, FOXK2, ZNF446, CACNB3, TSEN34, HLA-DQB1, TMEM125, BANF1
